# S1 Pyramidal Neuron-Enriched Genes PMID25700174

Organism: Mus musculus
Source: Enrichr library HDSigDB Mouse 2021
Set type: gene signatures collected for Huntington's disease research
Resource: https://www.hdinhd.org/

Genes (234):
Lpcat4 Igsf21 Sox5 Fstl4 Atp2b2 Pfkp Rangap1 Sema5b Necab3 Stat4 Golga7b Npnt Pde8b Pparg Opn3 Pip5k1c Epha8 Arpp19 Col5a1 Pou6f1 Prrt2 Tmem132d Nwd2 Grm2 Kcnh7
Klhl1 Krt12 Igsf9 Cabp1 Abi3bp Cpne9 Psmb10 Frzb Kcnt2 Rragd Trhde Pcp4 Qtman Btbd8 Fap Fst Cacnb3 Srpx2 Ttl Atp2a2 Tmem114 Kcnh4 Txnrd2 Ccdc92b Fbxl2
Il12a Cpa2 Scn4b Fndc9 Pak1 Ppm1l Apoa1 Pi4ka Gpr26 Oprk1 Gpr153 Cmpk2 Sdk2 Crhr1 Arhgap15 Plk5 Tmem215 Coro2a Atp1a1 Tpbg Cdh18 Slco4c1 Sema3a Tsnax Sec16b
Otud3 Prkg2 Camkk2 Tle4 Nxph3 Tmem74b Adrb1 Tiam2 Kcnk4 Dkkl1 Asap1 R3hdm2 Il1rapl2 Ovol2 Strbp Kcns1 Slit2 Kazald1 Prkacb Cst6 Cwh43 Tmem40 Numb Rspo1 Arpp21
Arhgap32 Wnt10a Sult2b1 Neu2 Cacna1i Mir218-1 Negr1 Vwa5b2 Htr2a E2f1 Snorc Col6a1 Fam171a2 Agbl4 Lsm11 Rap1gap2 Mgst3 Pnma1 Kcnj11 Il1rapl1 Slc16a11 Mapk11 Cadm3 Grik3 Pak5
Doc2a Mapk12 Myrip Arhgap20 Mat2b Lars2 Krt222 Kcnh1 Scube1 Htr1f Cacna1a Gp1bb Emx1 Gdpd5 Ptprk Cobl Slc24a2 Samd12 Skap1 Ccn4 C2cd4c Bsn Nmnat3 Klhl40 Pde1b
Kifc2 Gabbr2 Tspan11 Kcnt1 Calml3 Shf Myl4 Fhod3 Islr2 Prdm8 Kcnh5 Stx1a Rasgef1c Pou6f2 Trhr Arg2 Ankrd13d Grm8 Tmem132a Ildr2 Erc2 Myh3 Atp6v1d Tcap Adcyap1
Pcdh7 Osbpl1a Osbp2 Kcnj9 Galt Foxp2 Chrm4 Cckbr Rtl1 Cux1 Exph5 Gfra2 Mgat4c Akap6 Cyp26b1 Rps6ka3 Josd1 Epop Pcdhac1 Rxfp2 Pacs1 B4galt2 Gsg1l Stard10 Arl4d
Pcsk5 Evi5 Adgrb1 Ipcef1 Uchl5 Tnnc1 Klhdc8a Dock3 Medag Dtl Hs3st2 Ntn5 Lrrk2 Mctp1 Camk2n1 Sstr2 Rprm Ly6g6e Ntsr1 Nme1 Hkdc1 Prrt3 Adgrd1 Cish Tbr1
St3gal5 Vopp1 Ocm Dact2 Nkx3-1 Mef2c Nkiras1 Gpr88 Pdzrn3

Study: PMID:25700174
